Gene list: CPC017 A549 6H-cyclosporin a-10.0
Species: Homo sapiens
Database: Enrichr library LINCS L1000 Chem Pert
Set type: genes differentially expressed after treatment with a drug or compound
Resource: https://clue.io/

Up-regulated or higher (68):
TRIM13, SIKE1, CAV1, ASGR2, CYP2E1, ARHGAP35, GID8, ASS1, SNCA, RENBP, RBM15B, FERMT2, EDA, VCAN, CBLL1, GCLC, COL8A2, B9D2, CFAP410, CDH3, GDI2, CD55, NUDT2, NAXD, ACP1,
LOX, CYP2R1, MAIP1, FSCN1, ASRGL1, CCL25, CTBP2, GYG1, C1orf56, ZXDC, HNRNPH2, EIF3G, CHST5, ACP2, CDHR1, ZXDB, HSD17B11, CNTN1, ATP11B, FRS3, SQLE, ACTN2, CSNK1A1, RPA2, HLA-DOA,
IL13RA1, CRTAP, MNAT1, APOC4, FUBP1, AFF1, ENSA, VIPAS39, CYP2J2, ADH5, EPN2, SPPL2B, CD44, C5, C2CD5, PRKAG2, ALDH6A1, CD40

Down-regulated or lower (23):
ABCC6 ADCK2 ARHGAP25 ARL2BP AURKA BRD4 CAPRIN1 CCNF CENPC CORO1A EIF4ENIF1 EML3 GTF2E2 IGF2R ISL1 KCNK7 LOC400084 MELK NRG1 RAB11B RASGRF1 TCEA2 XBP1
